Organism: Homo sapiens
Source: Enrichr library LINCS L1000 Chem Pert
Set type: genes differentially expressed after treatment with a drug or compound
Resource: https://clue.io/

Up-regulated or higher (16):
- ALDH7A1 (aldehyde dehydrogenase 7 family member A1)
- GAR1 (GAR1 ribonucleoprotein)
- ZNF821 (zinc finger protein 821)
- IPO7 (importin 7)
- AOX1 (aldehyde oxidase 1)
- MTCL1 (microtubule crosslinking factor 1)
- LDLRAP1 (low density lipoprotein receptor adaptor protein 1)
- PPP1R14B (protein phosphatase 1 regulatory inhibitor subunit 14B)
- H2BC8 (H2B clustered histone 8)
- ZNF83 (zinc finger protein 83)
- AQP1 (aquaporin 1 (Colton blood group))
- ZNF862 (zinc finger protein 862)
- DNAJB4 (DnaJ heat shock protein family (Hsp40) member B4)
- KAZN (kazrin, periplakin interacting protein)
- GYS1 (glycogen synthase 1)
- ZNF91 (zinc finger protein 91)

Down-regulated or lower (7):
AKR1A1, CALD1, CBFA2T2, FZD1, KCND3, PMAIP1, PPID

Set: CPC015 MCF7 6H-amperozide-10.0
